# carteolol

Organism: Homo sapiens
Source: DSigDB
Evidence: expression signature from Connectivity Map microarrays

Down in HL60 cells (1):
SLC2A5

Down in MCF7 cells (11):
WDR1, AP1S1, SLC35E2A, RRN3P2, GTF2I, MCL1, ANAPC5, RRN3, HSPA4, SCAMP1, RRN3P1

Up in MCF7 cells (2):
- TRMT2B (tRNA methyltransferase 2B)
- CFDP1 (chromatin remodeling protein CFDP1)
